Gene list: Sodium Salicylate_RKO
Species: Homo sapiens
Database: Harmonizome dataset Tahoe Therapeutics Tahoe 100M Perturbation Atlas
Description: Sodium Salicylate perturbation in RKO cell line (Tahoe Therapeutics)
Set type: drug perturbation
Association: gene-drug perturbation associations by differential expression of gene following drug perturbation
Measurement: gene expression by RNA-seq

Increased expression (100):
- JMJD1C (jumonji domain containing 1C)
- MCTP1 (multiple C2 and transmembrane domain containing 1)
- EXT1 (exostosin glycosyltransferase 1)
- IARS1 (isoleucyl-tRNA synthetase 1)
- HDAC9 (histone deacetylase 9)
- RAB7A (RAB7A, member RAS oncogene family)
- ENTPD7 (ectonucleoside triphosphate diphosphohydrolase 7)
- ERBIN (erbb2 interacting protein)
- UPP1 (uridine phosphorylase 1)
- STC1 (stanniocalcin 1)
- SFPQ (splicing factor proline and glutamine rich)
- AGO2 (argonaute RISC catalytic component 2)
- HIVEP2 (HIVEP zinc finger 2)
- ATP13A3 (ATPase 13A3)
- SGMS2 (sphingomyelin synthase 2)
- ANKRD17 (ankyrin repeat domain 17)
- RASA2 (RAS p21 protein activator 2)
- NAV3 (neuron navigator 3)
- PTK2 (protein tyrosine kinase 2)
- RIGI (RNA sensor RIG-I)
- MAST4 (microtubule associated serine/threonine kinase family member 4)
- FLNA (filamin A)
- PSME4 (proteasome activator subunit 4)
- GBE1 (1,4-alpha-glucan branching enzyme 1)
- MT2A (metallothionein 2A)
- EIF2AK2 (eukaryotic translation initiation factor 2 alpha kinase 2)
- RTN4 (reticulon 4)
- RUNX1 (RUNX family transcription factor 1)
- ETS1 (ETS proto-oncogene 1, transcription factor)
- SMC4 (structural maintenance of chromosomes 4)
- FNDC3B (fibronectin type III domain containing 3B)
- RBM25 (RNA binding motif protein 25)
- AGAP1 (ArfGAP with GTPase domain, ankyrin repeat and PH domain 1)
- KPNA4 (karyopherin subunit alpha 4)
- SMURF2 (SMAD specific E3 ubiquitin protein ligase 2)
- CACNA2D1 (calcium voltage-gated channel auxiliary subunit alpha2delta 1)
- HNRNPD (heterogeneous nuclear ribonucleoprotein D)
- RBPJ (recombination signal binding protein for immunoglobulin kappa J region)
- STAT1 (signal transducer and activator of transcription 1)
- ALCAM (activated leukocyte cell adhesion molecule)
- NFKB1 (nuclear factor kappa B subunit 1)
- BHLHE40 (basic helix-loop-helix family member e40)
- FAF1 (Fas associated factor 1)
- ZFP36L1 (ZFP36 like 1 zinc finger CCCH-type)
- ZEB1 (zinc finger E-box binding homeobox 1)
- ZSWIM6 (zinc finger SWIM-type containing 6)
- VMP1 (vacuole membrane protein 1)
- ASAP1 (ArfGAP with SH3 domain, ankyrin repeat and PH domain 1)
- PITPNC1 (phosphatidylinositol transfer protein cytoplasmic 1)
- TXNRD1 (thioredoxin reductase 1)
- BRD2 (bromodomain containing 2)
- RCOR1 (REST corepressor 1)
- USP3 (ubiquitin specific peptidase 3)
- PTPN1 (protein tyrosine phosphatase non-receptor type 1)
- ZBTB38 (zinc finger and BTB domain containing 38)
- ZNF644 (zinc finger protein 644)
- PARP14 (poly(ADP-ribose) polymerase family member 14)
- IFI16 (interferon gamma inducible protein 16)
- RAP1B (RAP1B, member of RAS oncogene family)
- SLC4A7 (solute carrier family 4 member 7)
- KPNB1 (karyopherin subunit beta 1)
- ARIH1 (ariadne RBR E3 ubiquitin protein ligase 1)
- AOPEP (aminopeptidase O (putative))
- KDM6A (lysine demethylase 6A)
- BTAF1 (B-TFIID TATA-box binding protein associated factor 1)
- CCNY (cyclin Y)
- CRY1 (cryptochrome circadian regulator 1)
- PA2G4 (proliferation-associated 2G4)
- KDM5C (lysine demethylase 5C)
- MTDH (metadherin)
- ANXA5 (annexin A5)
- WDR37 (WD repeat domain 37)
- BAZ1A (bromodomain adjacent to zinc finger domain 1A)
- BLZF1 (basic leucine zipper nuclear factor 1)
- EEF2 (eukaryotic translation elongation factor 2)
- THOC2 (THO complex subunit 2)
- VPS13B (vacuolar protein sorting 13 homolog B)
- TM4SF19 (transmembrane 4 L six family member 19)
- IQCJ-SCHIP1 (IQCJ-SCHIP1 readthrough)
- CCNL1 (cyclin L1)
- DEK (DEK proto-oncogene)
- EPB41L2 (erythrocyte membrane protein band 4.1 like 2)
- SMC5 (structural maintenance of chromosomes 5)
- MCL1 (MCL1 apoptosis regulator, BCL2 family member)
- ITGB1 (integrin subunit beta 1)
- TOP1 (DNA topoisomerase I)
- EGLN1 (egl-9 family hypoxia inducible factor 1)
- TUBB4B (tubulin beta 4B class IVb)
- WRN (WRN RecQ like helicase)
- CREB5 (cAMP responsive element binding protein 5)
- HMGA1 (high mobility group AT-hook 1)
- ANKRD28 (ankyrin repeat domain 28)
- GFPT2 (glutamine--fructose-6-phosphate transaminase 2)
- ABL2 (ABL proto-oncogene 2, non-receptor tyrosine kinase)
- HNRNPC (heterogeneous nuclear ribonucleoprotein C)
- SRRM2 (serine/arginine repetitive matrix 2)
- EFNB2 (ephrin B2)
- SPIDR (scaffold protein involved in DNA repair)
- SEC24A (SEC24 homolog A, COPII component)
- SIPA1L1 (signal induced proliferation associated 1 like 1)

Decreased expression (100):
- HSPA5 (heat shock protein family A (Hsp70) member 5)
- RPS6 (ribosomal protein S6)
- RPL19 (ribosomal protein L19)
- DLC1 (DLC1 Rho GTPase activating protein)
- RPS12 (ribosomal protein S12)
- GAPDH (glyceraldehyde-3-phosphate dehydrogenase)
- HSP90B1 (heat shock protein 90 beta family member 1)
- RPL12 (ribosomal protein L12)
- RPL23 (ribosomal protein L23)
- RPL34 (ribosomal protein L34)
- RPL17-C18orf32 (RPL17-C18orf32 readthrough)
- RPS8 (ribosomal protein S8)
- TMSB10 (thymosin beta 10)
- RPL8 (ribosomal protein L8)
- CANX (calnexin)
- ACTG1 (actin gamma 1)
- RPL7 (ribosomal protein L7)
- RPLP1 (ribosomal protein lateral stalk subunit P1)
- RPL35 (ribosomal protein L35)
- TTR (transthyretin)
- RPS19 (ribosomal protein S19)
- RPL3 (ribosomal protein L3)
- AHNAK (AHNAK nucleoprotein)
- RPLP2 (ribosomal protein lateral stalk subunit P2)
- RPL22L1 (ribosomal protein L22 like 1)
- RPS17 (ribosomal protein S17)
- RPS3 (ribosomal protein S3)
- RPL26 (ribosomal protein L26)
- RACK1 (receptor for activated C kinase 1)
- RPL5 (ribosomal protein L5)
- EEF1A1 (eukaryotic translation elongation factor 1 alpha 1)
- RPL37A (ribosomal protein L37a)
- RPS2 (ribosomal protein S2)
- NPM1 (nucleophosmin 1)
- RPL4 (ribosomal protein L4)
- ENO1 (enolase 1)
- ADAMTS6 (ADAM metallopeptidase with thrombospondin type 1 motif 6)
- HMGA2 (high mobility group AT-hook 2)
- SLC38A2 (solute carrier family 38 member 2)
- RPL7A (ribosomal protein L7a)
- FRMD4A (FERM domain containing 4A)
- RPL9 (ribosomal protein L9)
- RPL30 (ribosomal protein L30)
- EIF1 (eukaryotic translation initiation factor 1)
- RPS4X (ribosomal protein S4 X-linked)
- EEF1G (eukaryotic translation elongation factor 1 gamma)
- RPL36 (ribosomal protein L36)
- CALD1 (caldesmon 1)
- RPS20 (ribosomal protein S20)
- YWHAE (tyrosine 3-monooxygenase/tryptophan 5-monooxygenase activation protein epsilon)
- LDHA (lactate dehydrogenase A)
- RPS27 (ribosomal protein S27)
- RPL32 (ribosomal protein L32)
- NACA (nascent polypeptide associated complex subunit alpha)
- RPL11 (ribosomal protein L11)
- LOC112694756 (uncharaterized LOC112694756)
- MDM2 (MDM2 proto-oncogene)
- RPS21 (ribosomal protein S21)
- RPL13A (ribosomal protein L13a)
- RSL1D1 (ribosomal L1 domain containing 1)
- RPLP0 (ribosomal protein lateral stalk subunit P0)
- LPP (LIM domain containing preferred translocation partner in lipoma)
- RPL18 (ribosomal protein L18)
- PGK1 (phosphoglycerate kinase 1)
- SCD (stearoyl-CoA desaturase)
- PDIA6 (protein disulfide isomerase family A member 6)
- RPL37 (ribosomal protein L37)
- EEF1D (eukaryotic translation elongation factor 1 delta)
- EPRS1 (glutamyl-prolyl-tRNA synthetase 1)
- MTAP (methylthioadenosine phosphorylase)
- RPS10 (ribosomal protein S10)
- TRAM1 (translocation associated membrane protein 1)
- TPT1 (tumor protein, translationally-controlled 1)
- RPS25 (ribosomal protein S25)
- EIF3E (eukaryotic translation initiation factor 3 subunit E)
- RPL38 (ribosomal protein L38)
- UAP1 (UDP-N-acetylglucosamine pyrophosphorylase 1)
- RPS16 (ribosomal protein S16)
- ACTR2 (actin related protein 2)
- TMEM123 (transmembrane protein 123)
- PHF3 (PHD finger protein 3)
- PDIA3 (protein disulfide isomerase family A member 3)
- PPIB (peptidylprolyl isomerase B)
- RPS14 (ribosomal protein S14)
- ZNF438 (zinc finger protein 438)
- RPS15A (ribosomal protein S15a)
- RPS26 (ribosomal protein S26)
- CLTC (clathrin heavy chain)
- FRMD6 (FERM domain containing 6)
- HSPA8 (heat shock protein family A (Hsp70) member 8)
- RPS27A (ribosomal protein S27a)
- RPL6 (ribosomal protein L6)
- ATRX (ATRX chromatin remodeler)
- RPS5 (ribosomal protein S5)
- PTPN11 (protein tyrosine phosphatase non-receptor type 11)
- PCNX4 (pecanex 4)
- RPL27 (ribosomal protein L27)
- UBC (ubiquitin C)
- RRBP1 (ribosome binding protein 1)
- GOLGA4 (golgin A4)
